Organism: Homo sapiens
Source: Enrichr library RNA-Seq Disease Gene and Drug Signatures from GEO
Set type: genes differentially expressed between conditions of a GEO RNA-seq study
Resource: http://www.ncbi.nlm.nih.gov/geo/

Up-regulated or higher (497):
SINHCAF, HNRNPA1, BRK1, EIF4A1, SLC16A1, PSMC3, HNRNPAB, CCT6A, PPP1R8, PTMA, TOMM20, IMPDH2, ILF2, PRDX6, STK26, RBBP7, EIF2S3, CFL1, RPL26, COXFA4, H2AC25, APH1A, RPL9, PHB1, H2BC11,
TMX1, BTAF1, UBB, OAZ1, CPSF6, PNRC2, RIMBP3C, ZMAT2, PSMA2, RPL12, RPLP1, HNRNPDL, SLC25A6, TM9SF3, BTBD1, LIN28B, SURF4, HDAC1, RPL27A, EIF3L, ZNF24, SSB, RPL10A, SEC23A, ATP5F1A,
RPS4X, TMEM123, ALKBH5, OAT, CAPZA1, SSRP1, TFRC, TRAM1, ANP32E, NUSAP1, SUMO2, RPL19, HDLBP, PTDSS1, SBDS, STOML2, STMN1, ID2, CSDE1, GAPDH, HNRNPH1, SLC30A9, NACA, ARF1, RPL6,
H2AC18, MIF, SSR4, CA2, RPSA, CCT7, NT5C3B, H2BC21, H2BC15, PPP1CB, ADH5, COX7C, TPI1, CAPRIN1, STARD7, ATP6V1A, H2BC26, TUBA1B, PUF60, SET, ATP5MC3, CKB, CALU, H2BC4, HSPD1,
HSPA8, EIF1AX, NME1, DDOST, BTF3, GDI2, PSMB1, NONO, RPL27, FTL, DNAJC8, RPS27, ATP5PO, WDR82, ARL5B, H2BC17, WDR1, PRDX3, LTAP1, CCT5, RPS2, ZNF644, MRPL37, STIP1, OSBPL8,
HNRNPC, CALM2, PGRMC1, H4C3, H3C2, CDV3, GLO1, EIF5A, CDC25A, H2BP1, BCAT1, TMED2, TUBB, NUDT21, SARS1, DAD1, COPS3, CSNK2A1, H2AC12, ZWINT, HIGD1A, FUBP1, DEPDC1, RPL17, H4C16,
H2BC18, NUTF2, PRC1, PKM, RP11-673C5, YWHAZ, SSR2, AHSA1, TWF1, RPS11, SRSF1, DDX21, PYURF, HSP90AB1, ERH, PNISR, IARS1, H3-3A, POLE3, NARS1, TUBA1A, HNRNPL, CAP1, HEY1, RPS16,
PFN1, NUCKS1, H3C1, RPS26, DESI2, RPL35, ETF1, CYCS, UHMK1, EEF1G, PPIB, APEX1, UBC, PSMB4, PCNA, H4C8, H2AC19, WDR36, VMA21, RPL36, SRPK1, VCP, PRMT5, TPM3, CANX,
CCNG1, RPS12, XPOT, TUBA1C, PPIA, RPS28, RPS29, ARL6IP1, TUFM, TMEM106C, TMED7, EEF2, UNG, GSTP1, SMN2, HSBP1, SRSF3, HSPA1B, THRAP3, UQCRC1, H2BC12, MTPN, RCC1, TUBB4B, IRAK1,
KARS1, RPS3A, UBA52, H2AZ1, EIF3I, PHB2, CDK1, RPS24, PRDX1, IPO5, ALDOA, NPM1, DAZAP2, DYNLL1, CCNB1, SNRPB, HSPE1, RPL3, UBE2E1, H2BC13, EIF4B, PRPS2, WDR77, MCL1, SLC25A5,
H2AC4, RPL11, WDR43, RPN2, TIMM17A, RPS18, RPL23A, H2BC12L, RPS8, RAD23B, RBMX, XRCC5, CDC123, RPL7A, RPS13, EIF4H, RSRC2, H4C15, MYL6, H2AC17, H3C15, VAMP7, CKS2, CNBP, CPNE3,
RPL4, PEBP1, AK2, SEC61A1, H3C10, FLII, RPL41P2, HNRNPF, H2BC7, EPRS1, RPL15, AURKA, EIF3E, COX8A, TCP1, ATP5F1B, DDX3X, RUVBL2, PAFAH1B2, HINT1, PPP1CC, XRN2, CDC27, GHITM, RPL10,
MATR3, FBXO28, RBM27, RPLP0, SF3B1, ACTG1, H4C2, H3C14, PLCG2, RPL23, DHX9, ACLY, RPL7, BEX4, SNRPD2, LBR, ENAH, MCM5, RPL38, HACD3, ATP6V0B, CERS2, PLS3, H3-3B, C19orf48P,
CALR, CCNA2, MCM7, HMGB1, YBX1, AP2M1, CCT3, YWHAQ, CCT2, C1QBP, RPS17, PRKAR1A, GLUL, LDHA, SRP9, RPL35A, ATP5MF, RPL18A, BSG, CDK4, DHFR, UBE2D3, TOMM6, UQCRC2, PGK1,
PNN, TRA2B, POLR2B, H4C14, STAG2, KDELR2, H4C5, MTA2, SRSF7, SOD1, M6PR, NME2, SERBP1, CYC1, EIF3G, SPCS3, UQCR10, STT3A, ATP5F1C, HAX1, SDHD, H1-2, FAU, VDAC1, EEF1B2,
PSMA4, SLC3A2, COX6A1, KLHL15, RPL37A, AHCY, LYPLA1, H2AC6, ST13, EWSR1, NCOA4, TPT1, SHMT2, SEC13, LDHB, RPL37, POLR2E, AMD1, DDB1, H2AC7, VDAC2, ENO1, GLUD1, PSMD8, LIN7C,
NOP56, RPL8, VTA1, PES1, ANXA5, CDC37, GLA, CDC5L, H3C12, MORF4L2, CDC42, MAD2L1, RPL30, RACK1, RPN1, SRSF2, PRDX2, PSMB7, RPL31, DNAJA1, MT-CO3, PMAIP1, H2BP2, EI24, P4HB,
RPL24, DHX15, RPS7, RBM39, SNRPD3, SUMO1, HNRNPK, PIGK, RPS5, PSMA5, NAA50, XRCC6, RPS15, H2AC20, DLGAP5, RPL32, RPS3, MOB1A, ATF4, LMAN1, H4C11, IDI1, AUP1, RPA2, G3BP1,
KPNA2, H2AC11, SNRPG, SNRPC, AZIN1, HMGN2, RBM3, RPS15A, RAN, CTNNB1, CALM1, PSMA1, RPL5, RPRD1A, SIGMAR1, DHCR24, PSMD3, NSA2, RPL39, RPL14, CCNL1, ZFR, DARS1, TKT, CGGBP1,
PRMT1, SRSF6, H2BC5, NRAS, PGAM1, BCLAF1, U2AF2, CALM3, TMBIM6, PSMB6, CCT4, G3BP2, FKBP4, CSE1L, HNRNPR, HSPA9, H2AC13, TNPO1, TOMM22, RPL29, SRSF10, BUB3

Down-regulated or lower (497):
ABI2, ABL2, ACACA, ADAM32, ADAMTSL3, ADNP, AFDN, AGO1, AGO2, AGO3, AHNAK, AKAP11, AKAP13, AKAP9, ALDH7A1, ALMS1, AMOT, ANKFY1, ANKHD1, ANKLE2, ANKRD11, ANKRD17, ANKRD36, ANKRD36C, ANKRD52,
ANP32B, AP000769, ARID1A, ARID1B, ARIH1, ARL10, ASB3, ASH1L, ASTN2, ASXL1, ATAD5, ATF7IP, ATIC, ATM, ATP2A2, ATP9B, ATRX, ATXN10, ATXN2, ATXN2L, ATXN3, BAG6, BAZ1B, BAZ2A, BCOR,
BLOC1S6, BMS1, BMS1P1, BPTF, BRCA2, BRD4, C15orf40, C2CD3, C4orf36, CABIN1, CAD, CBL, CBS, CBX5, CBX6, CCDC6, CCDC88A, CCNI, CDC42BPA, CDC42BPB, CDK12, CENPE, CENPF, CEP250, CFAP54,
CFLAR, CHD2, CHD4, CHD7, CHD8, CHST12, CLN5, CLTC, CNOT1, CNOT6, CREBBP, CS, CSNK1D, CSNK2A2, CTB-63M22, CTNND1, CTPS1, CUX1, CYP3A5, CYSLTR1, DDI2, DDX17, DDX39B, DDX6, DHX33,
DHX36, DIAPH1, DNAJC10, DNMT1, DROSHA, DSP, DST, DUXAP9, DYNC1H1, DYNC2H1, EIF1, EIF2AK2, EIF4A2, EIF4EBP2, EIF4G1, EIF4G2, EIF4G3, EIF5B, EMC1, EP300, EP400, EPN1, ERC1, ESPL1, ETFB,
EXOSC6, FAM228B, FAM241A, FANCA, FANCD2, FASN, FBN2, FBXO22, FLNA, FNBP4, FOXK1, FOXRED2, FRK, FSIP2, FTH1, FTO, FUS, GANAB, GATAD2B, GATD1, GCC2, GCN1, GJC1, GLG1, GNAS,
GNL3L, GOLGA3, GOLGA4, GOLGA8A, GPATCH8, GSE1, GSPT1, GTF2I, GTF3C4, HAPSTR1, HCFC1, HDAC2, HECTD4, HELB, HELLS, HELZ, HERC2, HERC3, HIF1AN, HIPK2, HLA-DQA1, HLA-V, HNRNPA2B1, HNRNPA3, HNRNPD,
HNRNPM, HNRNPU, HNRNPUL1, HOOK3, HP1BP3, HPRT1, HSP90AA1, HSPA5, HSPH1, HTT, HUWE1, IGF2BP1, IGF2R, ILF3, INTS1, INTS3, INTU, IPO4, IPO8, IPO9, IREB2, IRGQ, IRS4, JSRP1, KAT6A,
KAT7, KDM2A, KDM5A, KDM5C, KHDRBS1, KHSRP, KIAA1328, KIAA1671, KIF1B, KLC1, KMT2A, KMT2C, KMT2D, KPNA5, KYNU, LARP1, LARP4B, LATS1, LCOR, LENG8, LIMD1, LMNB1, LRIG2, LRPPRC, LRRC37A2,
MACF1, MACROH2A1, MAP1B, MAP4, MAPK1IP1L, MAPKAPK5, MCM3AP, MCM6, MDC1, MDM2, MDM4, MDN1, MECP2, METTL21A, MGA, MICAL3, MIPOL1, MKI67, MLXIP, MMS22L, MORC4, MORF4L1, MPRIP, MT-ATP6, MT-CO1,
MT-CYB, MT-ND4, MT-ND5, MTHFD1, MTR, MYBBP1A, MYCBP2, MYH10, MYH9, MYSM1, N4BP2L2, NAA15, NAA25, NAP1L1, NBPF14, NBPF20, NBPF9, NCAPG2, NCOA6, NCOR1, NEDD4, NEK9, NF1, NF2, NFAT5,
NIPBL, NKTR, NME1-NME2, NOL9, NOPCHAP1, NOTCH2, NPEPPS, NPIPB4, NPIPB5, NR2C2, NRSN1, NSD1, NSD2, NSD3, NUDT3, NUP160, NUP188, NUP210, NUP214, NUS1, ODF2L, OGA, OGT, OPHN1, ORC4,
ORC6, PABIR2, PABPC1, PABPC4, PAK2, PAPOLA, PARP15, PCBP2, PCM1, PCNT, PCNX4, PCSK7, PDE4DIP, PDXK, PEAK1, PEX26, PHACTR4, PHC3, PHF10, PITPNB, PLEC, POGZ, POLE, POLQ, POLR1A,
POLR2A, POLR2D, POLR2J3, POLR3A, POM121, POM121C, PPARGC1B, PPRC1, PRKDC, PROSER1, PRPF8, PRR14L, PRRC2A, PRRC2B, PRRC2C, PSME3, PSME4, PTCH2, PTP4A1, PTPN14, PTPRF, QSER1, RAD50, RAD54L2, RANBP1,
RANBP2, RASEF, RBBP4, RBM28, RBM33, RBM5, RBM8A, REL, REV3L, RGPD6, RGPD8, RIF1, RNF213, RP11-124L9, RP11-2C24, RPAP2, RPL13A, RPL21, RPL3P4, RPL41, RPRD2, RPS14, RPS27A, RPS6KA5, SACK1A,
SAMD4B, SCAF11, SCD, SDHC, SEC16A, SEC63, SETD1A, SETD2, SETD5, SF1, SF3A1, SF3B2, SF3B3, SFPQ, SFT2D2, SH3PXD2A, SHPRH, SIAE, SIN3A, SLC35E3, SLC7A1, SLIT2, SMAD2, SMARCA4, SMARCC1,
SMC1A, SMC4, SMG1, SMG1P1, SMG1P3, SMG7, SNRNP200, SOD2, SON, SPEN, SPG7, SPTAN1, SRCAP, SRRM1, SRRM2, SRSF4, SSR1, STX16, SUGP2, SULT1B1, SYMPK, SYNE2, SZT2, TACC3, TAF1,
TAF1D, TAOK1, TATDN2, TBC1D8B, TCOF1, TFPI, TGOLN2, TIAL1, TICRR, TLE3, TLN1, TMEM182, TMEM212, TMEM45A, TNRC18, TNRC6B, TOP1, TOP2B, TOP3A, TOR1AIP2, TPX2, TRIM22, TRPS1, TRRAP, TTC28,
TTC3, TTI2, TUBGCP4, TUT4, TYMS, UBE2O, UBN2, UBR4, UBR5, UBXN7, UGGT1, URB1, USP14, USP22, USP34, USP8, USP9X, VAPB, VARS1, VPS13A, VPS13B, VPS13D, VPS53, WASF2, WDPCP,
WDR26, WNK1, XPNPEP3, XPO5, XRCC2, YIPF4, YLPM1, YWHAB, ZC3H7A, ZCCHC14, ZFHX4, ZKSCAN1, ZNF26, ZNF37BP, ZNF445, ZNF507, ZNF562, ZNF703, ZNF721, ZNG1C, ZPR1, ZZEF1

Gene set: Tunicamycin HEK293-T 1ug-ml-1hr GSE65778
Study: GSE65778
